Gene set: GSE121793 0 V 1 NICOTINAMIDE MOUSE
Species: Mus musculus
Database: Enrichr library RummaGEO DrugPerturbations 2025
Study: GSE121793
Set type: genes differentially expressed after treatment with a drug or compound
Resource: https://rummageo.com/

Up-regulated or higher (49):
- Clec12a (C-type lectin domain family 12, member a)
- Csf3r (colony stimulating factor 3 receptor)
- Ctsg (cathepsin G)
- Cxcr2 (C-X-C motif chemokine receptor 2)
- Cxcr4 (C-X-C motif chemokine receptor 4)
- Cyfip2 (cytoplasmic FMR1 interacting protein 2)
- Dock5 (dedicator of cytokinesis 5)
- Elane (elastase, neutrophil expressed)
- Fcna (ficolin A)
- Fpr2 (formyl peptide receptor 2)
- H1f1 (H1.1 linker histone, cluster member)
- H1f5 (H1.5 linker histone, cluster member)
- H3c1 (H3 clustered histone 1)
- Hemgn (hemogen)
- Hk3 (hexokinase 3)
- Hmgb2 (high mobility group box 2)
- Igsf6 (immunoglobulin superfamily, member 6)
- Itgb3 (integrin beta 3)
- Jchain (immunoglobulin joining chain)
- Kcnab2 (potassium voltage-gated channel, shaker-related subfamily, beta member 2)
- Knl1 (kinetochore scaffold 1)
- Limd2 (LIM domain containing 2)
- Lmnb1 (lamin B1)
- Ltf (lactotransferrin)
- Mki67 (antigen identified by monoclonal antibody Ki 67)
- Mmp8 (matrix metallopeptidase 8)
- Mmp9 (matrix metallopeptidase 9)
- Mpo (myeloperoxidase)
- Mxd1 (MAX dimerization protein 1)
- Nfe2 (nuclear factor, erythroid derived 2)
- Olfm4 (olfactomedin 4)
- Pglyrp1 (peptidoglycan recognition protein 1)
- Plac8 (placenta-specific 8)
- Prtn3 (proteinase 3)
- Rac2 (Rac family small GTPase 2)
- Ripor2 (RHO family interacting cell polarization regulator 2)
- S100a8 (S100 calcium binding protein A8 (calgranulin A))
- S100a9 (S100 calcium binding protein A9 (calgranulin B))
- Sell (selectin, lymphocyte)
- Slc14a1 (solute carrier family 14 (urea transporter), member 1)
- Slc40a1 (solute carrier family 40 (iron-regulated transporter), member 1)
- Sorl1 (sortilin-related receptor, LDLR class A repeats-containing)
- Susd1 (sushi domain containing 1)
- Syk (spleen tyrosine kinase)
- Tarm1 (T cell-interacting, activating receptor on myeloid cells 1)
- Top2a (topoisomerase (DNA) II alpha)
- Treml2 (triggering receptor expressed on myeloid cells-like 2)
- Trpm2 (transient receptor potential cation channel, subfamily M, member 2)
- Vamp5 (vesicle-associated membrane protein 5)

Down-regulated or lower (80):
Acsl6, Adipoq, Ahnak, Angptl7, Apod, Bche, Cap2, Ca3, Ccl17, Ccn3, Cfd, Cidec, Cilp, Clec3b, Clic5, Cmya5, Col10a1, Crip1, Csrp3, CYP2F1, Des, Enpp2, F13a1, Fabp4, Fam177a,
Fhl1, Folr2, Fxyd2, Ghrl, Gsn, H6pd, Hspb7, IFI27L2, Itga7, Itih5, Klhl41, Lars2, Lep, Lpl, Lyve1, Map3k20, Map7d2, Mb, Mgll, Mpc1, Myh1, Myh4, Mylpf, Myoz2, Ndrg2,
Neb, Nnat, Nol6, Npr3, Oxr1, Pcolce2, Pla2g12a, Plin1, Plin4, Prg4, Pmp22, Rarres2, Retn, Cd36, Scg3, Smpx, Sncg, Sptbn1, Srl, Tbx15, Tmod2, Tnfrsf11b, Tnni2, Tpm1, Tppp3,
Trarg1, Trdn, Tshr, Ucp1, Ugp2
